Gene set: Norepinephrine (hydrochloride)_PANC-1
Species: Homo sapiens
Database: Harmonizome dataset Tahoe Therapeutics Tahoe 100M Perturbation Atlas
Description: Norepinephrine (hydrochloride) perturbation in PANC-1 cell line (Tahoe Therapeutics)
Set type: drug perturbation
Association: gene-drug perturbation associations by differential expression of gene following drug perturbation
Measurement: gene expression by RNA-seq

Increased expression (100):
RPS16, AHNAK, TRIO, FNDC3B, KCNMA1, HNRNPA2B1, AKAP12, SEPTIN9, EIF4G2, SERPINE1, FBL, DST, NAV2, MYH9, SFTPA2, SDK1, SMG1, FMNL2, RERE, MORF4L2, UACA, MYOF, SMAD3, SPAG9, PICALM,
SBF2, ERRFI1, YWHAZ, SPTBN1, CTBP2, RPL35A, COXFA4L3, INTS6, EEPD1, MKI67, COL18A1, HERC4, PITPNC1, CRIM1, SNX14, MYO10, PTMA, YWHAQ, RPL4, PDE10A, EFNA5, AGAP1, YBX1, EEF1A1, DYNC1H1,
ATP13A3, ANKRD11, LPP, ZSWIM6, MACF1, IMMP2L, ABTB2, ASAP1, ANLN, PRELID2, RPS6, GPRC5A, GRK5, CMIP, THSD4, PLOD2, ANO6, ZCCHC7, FAT1, AFDN, FN1, IGF2BP2, UBAP2, HPCAL1, KMT2C,
ATXN1, TAOK1, ITPR2, MBNL1, HNRNPA3, ASCC3, BIRC6, EPB41L2, PRKDC, PLEC, PTPRJ, AKAP13, GBE1, NAP1L4, FNIP1, AHNAK2, WNK1, APP, RPL3, CDK6, WWC2, CD55, KMT2A, TNS3, CALM2

Decreased expression (100):
VIM, UBC, GAPDH, RPS27A, SUPT5H, TM4SF1, ACTN4, HSP90B1, RTN4, SCD, S100A6, FHL2, ACTG1, EGR1, VMP1, ARL6IP1, TMEM41B, EIF1, JUN, RPLP0, VCL, MAP1B, PLEKHG2, HSPA5, ENO1,
MCL1, LOC102724023, SEMA4B, FOSL1, TBC1D8, DSTN, SET, BMAL2, PHLDA1, SERBP1, RPL37A, THOC2, TOP2A, RPS12, TMSB10, LOC112694756, OSMR, ITGA2, EIF3K, NT5E, CALR, KHDRBS1, RPL30, WWTR1, RIGI,
PPP3CA, FTL, P4HB, SPDYA, ESF1, SRSF11, MYADM, PPP1CC, RBM25, NUCKS1, EIF2S2, SAMD4B, RPS5, EEF2, TM9SF4, ZMYND8, PAF1, TUBA1C, SLC25A5, ZMAT2, TXNDC12, SLC16A3, NPC1, ACTR2, RPS3,
PDIA4, ZYX, FEZ2, H3-3B, IFI6, ANKHD1, TMEM87A, MAP3K20, TUBA1B, DLL3, CCL2, LRP11, RPS2, GOLT1A, CHCHD2, LMO4, MYL12A, CCT6A, CERS2, LDHA, DEK, CTNND1, RACK1, SESN2, BCL10
